Organism: Homo sapiens
Source: Enrichr library LINCS L1000 Chem Pert
Set type: genes differentially expressed after treatment with a drug or compound
Resource: https://clue.io/

Up-regulated or higher (35):
APOE, ARFRP1, ARL3, ARL6IP4, ATF4, ATOX1, ATP5PO, ATP6V1E1, BABAM2, BAHD1, BCL7A, CA5BP1, CASP6, CLEC16A, CROCC, DLGAP1, EHD1, FBXL6, FGFR2, FOXJ3, GNAS, GYG2, HGF, HSPH1, IGHM,
IL13RA1, KLHL21, MELK, NUFIP1, PRKAR1A, PTPRF, QTMAN, REX1BD, TCF20, WASHC3

Down-regulated or lower (41):
- LHCGR (luteinizing hormone/choriogonadotropin receptor)
- NENF (neudesin neurotrophic factor)
- HLA-DRA (major histocompatibility complex, class II, DR alpha)
- SYTL2 (synaptotagmin like 2)
- KAT8 (lysine acetyltransferase 8)
- NPRL3 (NPR3 like, GATOR1 complex subunit)
- ENPP1 (ectonucleotide pyrophosphatase/phosphodiesterase 1)
- GFAP (glial fibrillary acidic protein)
- CMAS (cytidine monophosphate N-acetylneuraminic acid synthetase)
- AFF1 (ALF transcription elongation factor 1)
- NR3C1 (nuclear receptor subfamily 3 group C member 1)
- CUL9 (cullin 9)
- PPP2R5D (protein phosphatase 2 regulatory subunit B'delta)
- RIMS2 (regulating synaptic membrane exocytosis 2)
- ASB8 (ankyrin repeat and SOCS box containing 8)
- CLEC1B (C-type lectin domain family 1 member B)
- ALDOA (aldolase, fructose-bisphosphate A)
- PTPRC (protein tyrosine phosphatase receptor type C)
- CYP2E1 (cytochrome P450 family 2 subfamily E member 1)
- BRAP (BRCA1 associated protein)
- ICAM1 (intercellular adhesion molecule 1)
- CDC14B (cell division cycle 14B)
- CASP1 (caspase 1)
- IPO7 (importin 7)
- LDOC1 (LDOC1 regulator of NFKB signaling)
- HUS1 (HUS1 checkpoint clamp component)
- H2BC8 (H2B clustered histone 8)
- ATP2B2 (ATPase plasma membrane Ca2+ transporting 2)
- PRDM16 (PR/SET domain 16)
- CACNA1I (calcium voltage-gated channel subunit alpha1 I)
- SHTN1 (shootin 1)
- PPP1R14B (protein phosphatase 1 regulatory inhibitor subunit 14B)
- APMAP (adipocyte plasma membrane associated protein)
- HMOX1 (heme oxygenase 1)
- COPS7B (COP9 signalosome subunit 7B)
- BTF3P11 (basic transcription factor 3 pseudogene 11)
- IMPG1 (interphotoreceptor matrix proteoglycan 1)
- HUNK (hormonally up-regulated Neu-associated kinase)
- ATOSB (atos homolog B)
- AMDHD2 (amidohydrolase domain containing 2)
- BNIP3 (BCL2 interacting protein 3)

Gene list: CPC009 HCC515 6H-BRD-K63511615-10.0
